Organism: Mus musculus
Source: Enrichr library SysMyo Muscle Gene Sets
Set type: genes differentially expressed in disease samples or models against controls
Resource: http://sys-myo.rhcloud.com/

Down-regulated or lower (115):
- 2310065F04Rik (RIKEN cDNA 2310065F04 gene)
- 4930505M18Rik (RIKEN cDNA 4930505M18 gene)
- 5031425E22Rik (RIKEN cDNA 5031425E22 gene)
- Acvr2b (activin receptor IIB)
- Adamts8 (ADAM metallopeptidase with thrombospondin type 1 motif 8)
- Adcy7 (adenylate cyclase 7)
- Ak3 (adenylate kinase 3)
- Ankrd39 (ankyrin repeat domain 39)
- Aqp4 (aquaporin 4)
- Arhgap20 (Rho GTPase activating protein 20)
- Art3 (ADP-ribosyltransferase 3)
- Asb14 (ankyrin repeat and SOCS box-containing 14)
- Asb4 (ankyrin repeat and SOCS box-containing 4)
- Atcayos (ataxia, cerebellar, Cayman type, opposite strand)
- AW112010 (expressed sequence AW112010)
- Blnk (B cell linker)
- Bmal1 (basic helix-loop-helix ARNT like 1)
- Cbfa2t3 (CBFA2/RUNX1 translocation partner 3)
- Ccdc88a (coiled coil domain containing 88A)
- Ccrl2 (C-C motif chemokine receptor-like 2)
- Cd93 (CD93 antigen)
- Cdon (cell adhesion associated, oncogene regulated)
- Chrac1 (chromatin accessibility complex 1)
- Clcn1 (chloride channel, voltage-sensitive 1)
- Clock (clock circadian regulator)
- Col4a1 (collagen, type IV, alpha 1)
- Col5a1 (collagen, type V, alpha 1)
- Cxcl12 (C-X-C motif chemokine ligand 12)
- Cyp27a1 (cytochrome P450, family 27, subfamily a, polypeptide 1)
- Ddit4l (DNA-damage-inducible transcript 4-like)
- Dnmt3a (DNA methyltransferase 3A)
- Dtx4 (deltex 4, E3 ubiquitin ligase)
- Egflam (EGF-like, fibronectin type III and laminin G domains)
- F11r (F11 receptor)
- Fbn1 (fibrillin 1)
- Flacc1 (flagellum associated containing coiled-coil domains 1)
- Fmc1 (formation of mitochondrial complex V assembly factor 1)
- Frzb (frizzled-related protein)
- Fyn (Fyn proto-oncogene, Src family tyrosine kinase)
- Ganc (glucosidase, alpha; neutral C)
- Gm11451 (predicted gene 11451)
- Gm15635
- Gm6419 (predicted gene 6419)
- Gng11 (guanine nucleotide binding protein (G protein), gamma 11)
- Gpcpd1 (glycerophosphocholine phosphodiesterase 1)
- Grip2 (glutamate receptor interacting protein 2)
- H2az1 (H2A.Z variant histone 1)
- Hacd1 (3-hydroxyacyl-CoA dehydratase 1)
- Icam2 (intercellular adhesion molecule 2)
- Ifi44 (interferon-induced protein 44)
- Ints6l (integrator complex subunit 6 like)
- Irf9 (interferon regulatory factor 9)
- Itga1 (integrin alpha 1)
- Itm2a (integral membrane protein 2A)
- Jak2 (Janus kinase 2)
- Jam2 (junction adhesion molecule 2)
- Jarid2 (jumonji and AT-rich interaction domain containing 2)
- Kdr (kinase insert domain protein receptor)
- Kera (keratocan)
- Klhl6 (kelch-like 6)
- Lasp1 (LIM and SH3 protein 1)
- Lmbr1 (limb region 1)
- Lrrc38 (leucine rich repeat containing 38)
- Lrtm1 (leucine-rich repeats and transmembrane domains 1)
- Meg3 (maternally expressed 3)
- Mlf1 (myeloid leukemia factor 1)
- Myo5c (myosin VC)
- Nav1 (neuron navigator 1)
- Notch1 (notch 1)
- Nrep (neuronal regeneration related protein)
- Olfml2a (olfactomedin-like 2A)
- Otub2 (OTU domain, ubiquitin aldehyde binding 2)
- Ovgp1 (oviductal glycoprotein 1)
- Pdp1 (pyruvate dehydrogenase phosphatase catalytic subunit 1)
- Plekhg1 (pleckstrin homology and RhoGEF domain containing G1)
- Plekhg2 (pleckstrin homology and RhoGEF domain containing G2)
- Prrg1 (proline rich Gla (G-carboxyglutamic acid) 1)
- Ptpre (protein tyrosine phosphatase receptor type E)
- Rdh5 (retinol dehydrogenase 5)
- Ret (ret proto-oncogene)
- Rftn1 (raftlin lipid raft linker 1)
- Rlig1 (RNA 5'-phosphate and 3'-OH ligase 1)
- Rnf11 (ring finger protein 11)
- Rps27l (ribosomal protein S27-like)
- S1pr3 (sphingosine-1-phosphate receptor 3)
- Sash3 (SAM and SH3 domain containing 3)
- Sertad4 (SERTA domain containing 4)
- Setmar (SET domain without mariner transposase fusion)
- Sh3bgrl3 (SH3 domain binding glutamic acid-rich protein-like 3)
- Sh3bp5 (SH3-domain binding protein 5 (BTK-associated))
- Slc16a9 (solute carrier family 16 (monocarboxylic acid transporters), member 9)
- Slc50a1 (solute carrier family 50 (sugar transporter), member 1)
- Slc7a6 (solute carrier family 7 (cationic amino acid transporter, y+ system), member 6)
- Smad3 (SMAD family member 3)
- Sox4 (SRY (sex determining region Y)-box 4)
- Sparcl1 (SPARC-like 1)
- Stard8 (StAR related lipid transfer domain containing 8)
- Stxbp4 (syntaxin binding protein 4)
- Sybu (syntabulin (syntaxin-interacting))
- Sypl2 (synaptophysin like 2)
- Sytl2 (synaptotagmin-like 2)
- Tfrc (transferrin receptor)
- Tia1 (cytotoxic granule-associated RNA binding protein 1)
- Timeless (timeless circadian clock 1)
- Tmod4 (tropomodulin 4)
- Tmsb4x (thymosin, beta 4, X chromosome)
- Trim63 (tripartite motif-containing 63)
- Tshz1 (teashirt zinc finger family member 1)
- Tspan2 (tetraspanin 2)
- Tspan6 (tetraspanin 6)
- Usp18 (ubiquitin specific peptidase 18)
- Wfdc1 (WAP four-disulfide core domain 1)
- Zfhx4 (zinc finger homeodomain 4)
- Zfp277 (zinc finger protein 277)
- Zfp46 (zinc finger protein 46)

Gene list: MGS1492 Murine soleus calpain3 KO C3KO age11to12mo v age2to3mo GSE33931
Study: GSE33931
